# CRCGN015_HEPG2_48H:N02

Organism: Homo sapiens
Source: Harmonizome dataset Carcinogenome Chemical Perturbation Carcinogenicity Signatures
Set type: small molecule perturbation
Association: gene-small molecule perturbation associations by differential expression of gene following small molecule perturbation
Measurement: gene expression by L1000 assay

propyleneimine 34.93 um perturbation at 48 h in HEPG2 (Carcinogenome)

Increased expression (2):
TATDN2, GRWD1

Decreased expression (6):
MT1X, AKR7A2, AKR7A3, TM9SF3, ALDH1A1, CASP3
